Organism: Homo sapiens
Source: Enrichr library LINCS L1000 Chem Pert
Set type: genes differentially expressed after treatment with a drug or compound
Resource: https://clue.io/

Up-regulated or higher (175):
AASS, ABCA5, ABCF2, ABHD2, ACSBG1, ACTB, ACTG1, ADAM11, ADCY2, ADH5, ADRA2A, ADRA2B, AK2, ALDH18A1, ALDH7A1, AP1M2, AP2S1, APEH, APMAP, AQP1, ARID5B, ARPC2, ARRB2, ASIC2, ASPN,
ASRGL1, ATG9A, ATP11A, ATP2B1, ATP8A1, B9D2, BAP1, BATF, BCLAF1, BTBD3, C11orf71, C1QA, C1QB, C5, CA14, CACNG4, CACNG5, CAPRIN1, CAPZA2, CARMIL1, CASP5, CAV2, CBFA2T2, CCDC59, CCDC81,
CCHCR1, CCL17, CCL18, CCL25, CCND2, CCR6, CCR9, CD244, CD44, CDADC1, CDC40, CDH3, CELSR1, CEMIP2, CEP131, CEP72, CEP76, CEP83, CFH, CHD8, CHRDL1, COL1A1, COLQ, COMMD8, COPS7A,
COQ8A, CPD, CREB3L1, CRIM1, CROCC, CTF1, CYLD, DDX31, DGAT1, DICER1, DLGAP4, DNAI2, DNAJC24, DNAJC3, DSG2, DUT, EDA, EGFR, EI24, EN1, ENTREP3, EPOR, FAIM, FAM149B1, FAM153A,
FAM50A, FBXL12, FCN1, FGF5, FGFR2, FOXC2, FRMPD1, GAPDH, GAS8-AS1, GRIK1, GRM5, GTF3C2, GUF1, GYPA, GZMA, GZMH, H4C4, HCFC2, HEBP1, HEMK1, HGD, HNF4G, HOMER2, HSD17B11, HSP90B1,
ICOS, IL22RA1, INHBE, ITPR1, IVNS1ABP, JPT2, KCNK1, LAP3, LONP2, MAIP1, MAP2K2, MAP3K7, MNAT1, MVB12B, NALF1, NAXD, NCR3, NOTCH1, NPRL2, NPTN, P4HA2, PCDH7, PKP3, PTK2B, PYCR1,
RAD50, RAD9A, REEP5, RERE, SH3BP5, SLC5A6, SMC1A, STX1A, TAF1A, TCERG1, TFPI, TP53BP1, TSPAN3, UBE2C, UBQLN2, UGGT1, URI1, UTP14A, VWA7, XK, XPNPEP2, ZWILCH, ZWINT, ZXDB, ZXDC

Down-regulated or lower (71):
- FPGT (fucose-1-phosphate guanylyltransferase)
- BCAT2 (branched chain amino acid transaminase 2)
- ITSN1 (intersectin 1)
- CRB1 (crumbs cell polarity complex component 1)
- DUSP7 (dual specificity phosphatase 7)
- NOP14-AS1 (NOP14 antisense RNA 1)
- ADAM3A (ADAM metallopeptidase domain 3A (pseudogene))
- DAXX (death domain associated protein)
- EGFR (epidermal growth factor receptor)
- PYCR3 (pyrroline-5-carboxylate reductase 3)
- CDS2 (CDP-diacylglycerol synthase 2)
- MCOLN1 (mucolipin TRP cation channel 1)
- CDC16 (cell division cycle 16)
- DLK2 (delta like non-canonical Notch ligand 2)
- AKR1C1 (aldo-keto reductase family 1 member C1)
- GABPB1 (GA binding protein transcription factor subunit beta 1)
- GM2A (ganglioside GM2 activator)
- EED (embryonic ectoderm development)
- CEP97 (centrosomal protein 97)
- COPB2 (coat protein complex I subunit beta 2)
- GPAA1 (glycosylphosphatidylinositol anchor attachment 1)
- IFT81 (intraflagellar transport 81)
- DDX27 (DEAD-box helicase 27)
- ALDOA (aldolase, fructose-bisphosphate A)
- LDHC (lactate dehydrogenase C)
- SMG7-AS1 (SMG7 antisense RNA 1)
- PPP1R7 (protein phosphatase 1 regulatory subunit 7)
- IMPG1 (interphotoreceptor matrix proteoglycan 1)
- KIFBP (kinesin family binding protein)
- ARHGEF6 (Rac/Cdc42 guanine nucleotide exchange factor 6)
- ASPH (aspartate beta-hydroxylase)
- CASQ2 (calsequestrin 2)
- BDH1 (3-hydroxybutyrate dehydrogenase 1)
- FKBP4 (FKBP prolyl isomerase 4)
- CNTNAP1 (contactin associated protein 1)
- CDK16 (cyclin dependent kinase 16)
- ABCE1 (ATP binding cassette subfamily E member 1)
- PPP6R1 (protein phosphatase 6 regulatory subunit 1)
- SLC35F6 (solute carrier family 35 member F6)
- RETREG2 (reticulophagy regulator family member 2)
- CLEC1B (C-type lectin domain family 1 member B)
- STAT5B (signal transducer and activator of transcription 5B)
- DNAJB1 (DnaJ heat shock protein family (Hsp40) member B1)
- ASF1A (anti-silencing function 1A histone chaperone)
- BPIFA1 (BPI fold containing family A member 1)
- DRAP1 (DR1 associated protein 1)
- GATA3 (GATA binding protein 3)
- EVA1B (eva-1 homolog B)
- GNG5 (G protein subunit gamma 5)
- FLJ11292
- DPY19L2P2 (DPY19L2 pseudogene 2)
- ACO2 (aconitase 2)
- DFFB (DNA fragmentation factor subunit beta)
- ASB1 (ankyrin repeat and SOCS box containing 1)
- PPWD1 (peptidylprolyl isomerase domain and WD repeat containing 1)
- DNPH1 (2'-deoxynucleoside 5'-phosphate N-hydrolase 1)
- KNOP1 (lysine rich nucleolar protein 1)
- ALDH9A1 (aldehyde dehydrogenase 9 family member A1)
- ANK2 (ankyrin 2)
- CD40 (CD40 molecule)
- HROB (homologous recombination factor with OB-fold)
- CRYBB1 (crystallin beta B1)
- EPAS1 (endothelial PAS domain protein 1)
- PTK2 (protein tyrosine kinase 2)
- IFT122 (intraflagellar transport 122)
- TMEM258 (transmembrane protein 258)
- CHCHD7 (coiled-coil-helix-coiled-coil-helix domain containing 7)
- TIMM17B (translocase of inner mitochondrial membrane 17B)
- PFKL (phosphofructokinase, liver type)
- NTRK2 (neurotrophic receptor tyrosine kinase 2)
- BCAT1 (branched chain amino acid transaminase 1)

Gene set: CPC006 SW620 6H-imd 0354-10.0
